Organism: Homo sapiens
Source: Harmonizome dataset LINCS L1000 CMAP Signatures of Differentially Expressed Genes for Small Molecules
Set type: small molecule perturbation
Association: gene-small molecule associations by differential expression of gene following small molecule perturbation
Measurement: gene expression by L1000 assay

Increased expression (144):
- SAT1 (spermidine/spermine N1-acetyltransferase 1)
- LARP6 (La ribonucleoprotein 6, translational regulator)
- KLF5 (KLF transcription factor 5)
- CLCA4 (chloride channel accessory 4)
- VEGFA (vascular endothelial growth factor A)
- CHN1 (chimerin 1)
- SARS1 (seryl-tRNA synthetase 1)
- HMOX1 (heme oxygenase 1)
- GREM1 (gremlin 1, DAN family BMP antagonist)
- NIBAN1 (niban apoptosis regulator 1)
- MYO1D (myosin ID)
- LETMD1 (LETM1 domain containing 1)
- CXCL2 (C-X-C motif chemokine ligand 2)
- SNHG32 (small nucleolar RNA host gene 32)
- S100P (S100 calcium binding protein P)
- DENND1B (DENN domain containing 1B)
- NUPR1 (nuclear protein 1, transcriptional regulator)
- S100A14 (S100 calcium binding protein A14)
- ORAI3 (ORAI calcium release-activated calcium modulator 3)
- NCOA3 (nuclear receptor coactivator 3)
- WBP2 (WW domain binding protein 2)
- TIPARP (TCDD inducible poly(ADP-ribose) polymerase)
- PAPSS2 (3'-phosphoadenosine 5'-phosphosulfate synthase 2)
- COL9A2 (collagen type IX alpha 2 chain)
- AQP1 (aquaporin 1 (Colton blood group))
- MEIS1 (Meis homeobox 1)
- CCDC28A (coiled-coil domain containing 28A)
- HBP1 (HMG-box transcription factor 1)
- CRISP3 (cysteine rich secretory protein 3)
- ARHGEF2 (Rho/Rac guanine nucleotide exchange factor 2)
- SCGB1D2 (secretoglobin family 1D member 2)
- AARS1 (alanyl-tRNA synthetase 1)
- PHGDH (phosphoglycerate dehydrogenase)
- SERPINI1 (serpin family I member 1)
- AMIGO2 (adhesion molecule with Ig like domain 2)
- HERPUD1 (homocysteine inducible ER protein with ubiquitin like domain 1)
- GADD45A (growth arrest and DNA damage inducible alpha)
- CHAC1 (ChaC glutathione specific gamma-glutamylcyclotransferase 1)
- DDIT4 (DNA damage inducible transcript 4)
- SERINC3 (serine incorporator 3)
- MAFF (MAF bZIP transcription factor F)
- PPP1R15A (protein phosphatase 1 regulatory subunit 15A)
- PEG10 (paternally expressed 10)
- RNF19B (ring finger protein 19B)
- LMO3 (LIM domain only 3)
- GFPT1 (glutamine--fructose-6-phosphate transaminase 1)
- DDIT3 (DNA damage inducible transcript 3)
- LGALS4 (galectin 4)
- YIPF3 (Yip1 domain family member 3)
- EGFR (epidermal growth factor receptor)
- ZFAND1 (zinc finger AN1-type containing 1)
- S100A4 (S100 calcium binding protein A4)
- CDKN1A (cyclin dependent kinase inhibitor 1A)
- KCNN4 (potassium calcium-activated channel subfamily N member 4)
- H1-0 (H1.0 linker histone)
- MAP7 (microtubule associated protein 7)
- SLC2A10 (solute carrier family 2 member 10)
- SH3YL1 (SH3 and SYLF domain containing 1)
- TSC22D3 (TSC22 domain family member 3)
- IRF9 (interferon regulatory factor 9)
- TPP1 (tripeptidyl peptidase 1)
- TFAP2A (transcription factor AP-2 alpha)
- EPAS1 (endothelial PAS domain protein 1)
- NPC1 (NPC intracellular cholesterol transporter 1)
- PCK2 (phosphoenolpyruvate carboxykinase 2, mitochondrial)
- CCNG2 (cyclin G2)
- AMOTL2 (angiomotin like 2)
- WDR13 (WD repeat domain 13)
- POLD4 (DNA polymerase delta 4, accessory subunit)
- PPOX (protoporphyrinogen oxidase)
- UBQLN2 (ubiquilin 2)
- FDFT1 (farnesyl-diphosphate farnesyltransferase 1)
- YPEL5 (yippee like 5)
- CEACAM6 (CEA cell adhesion molecule 6)
- AQP3 (aquaporin 3 (Gill blood group))
- AREG (amphiregulin)
- CBLB (Cbl proto-oncogene B)
- KRT81 (keratin 81)
- SDC4 (syndecan 4)
- CTH (cystathionine gamma-lyase)
- MFAP5 (microfibril associated protein 5)
- SCGB2A2 (secretoglobin family 2A member 2)
- RGCC (regulator of cell cycle)
- RAP1GAP (RAP1 GTPase activating protein)
- WNK1 (WNK lysine deficient protein kinase 1)
- EFNA1 (ephrin A1)
- H2BC21 (H2B clustered histone 21)
- GARS1 (glycyl-tRNA synthetase 1)
- NIT1 (nitrilase 1)
- GRB7 (growth factor receptor bound protein 7)
- FOLR1 (folate receptor alpha)
- NUCB2 (nucleobindin 2)
- PRSS8 (serine protease 8)
- PNRC1 (proline rich nuclear receptor coactivator 1)
- GSDMB (gasdermin B)
- FLOT1 (flotillin 1)
- BHLHE40 (basic helix-loop-helix family member e40)
- INSIG1 (insulin induced gene 1)
- NDRG1 (N-myc downstream regulated 1)
- PDE4DIP (phosphodiesterase 4D interacting protein)
- H1-2 (H1.2 linker histone, cluster member)
- XBP1 (X-box binding protein 1)
- H2BC5 (H2B clustered histone 5)
- FOXG1 (forkhead box G1)
- NT5E (5'-nucleotidase ecto)
- RNASE1 (ribonuclease A family member 1, pancreatic)
- ATF3 (activating transcription factor 3)
- PAN2 (poly(A) specific ribonuclease subunit PAN2)
- PCK1 (phosphoenolpyruvate carboxykinase 1)
- EHF (ETS homologous factor)
- IFITM1 (interferon induced transmembrane protein 1)
- SCGB2A1 (secretoglobin family 2A member 1)
- TRIB3 (tribbles pseudokinase 3)
- RAPGEF5 (Rap guanine nucleotide exchange factor 5)
- GTPBP2 (GTP binding protein 2)
- SERP1 (stress associated endoplasmic reticulum protein 1)
- CA2 (carbonic anhydrase 2)
- 1060P11.3
- CAST (calpastatin)
- SCNN1A (sodium channel epithelial 1 subunit alpha)
- ATF4 (activating transcription factor 4)
- SQSTM1 (sequestosome 1)
- CPA3 (carboxypeptidase A3)
- FOXO4 (forkhead box O4)
- TCEA1 (transcription elongation factor A1)
- CD55 (CD55 molecule (Cromer blood group))
- SLC7A5 (solute carrier family 7 member 5)
- SLC38A2 (solute carrier family 38 member 2)
- TRIM2 (tripartite motif containing 2)
- NEAT1 (nuclear paraspeckle assembly transcript 1)
- DNAJB9 (DnaJ heat shock protein family (Hsp40) member B9)
- PSAT1 (phosphoserine aminotransferase 1)
- CEBPG (CCAAT enhancer binding protein gamma)
- PTPRO (protein tyrosine phosphatase receptor type O)
- HSPA13 (heat shock protein family A (Hsp70) member 13)
- GRIA2 (glutamate ionotropic receptor AMPA type subunit 2)
- SLC3A2 (solute carrier family 3 member 2)
- WDR45 (WD repeat domain 45)
- RAB3GAP1 (RAB3 GTPase activating protein catalytic subunit 1)
- SERINC5 (serine incorporator 5)
- H2AC6 (H2A clustered histone 6)
- BTG1 (BTG anti-proliferation factor 1)
- GAB2 (GRB2 associated binding protein 2)
- CYBRD1 (cytochrome b reductase 1)

Decreased expression (176):
ABHD2, ACSL1, AK4, AKAP12, ALDOC, ANP32E, AP1S1, AP1S2, ATAD2, B3GNT1, BACE2, BAG2, BAG3, BLMH, BNIP3, CAV1, CBR1, CCDC86, CCNA2, CCND1, CDC123, CDC25A, CDC6, CDCA4, CDK2AP1,
CHORDC1, CHST15, CTNNAL1, CTPS1, CTSZ, CXCL13, CXCL8, DCTPP1, DKK1, DLGAP5, DNAJA1, DTL, ECI2, EFEMP1, EIF4E, EIF5A, F12, FABP5, FAM216A, FEN1, FERMT1, FSTL1, G0S2, G3BP1, GAL,
GCLM, GINS2, GPX3, GSTM3, HAT1, HCAR3, HOMER1, HPRT1, HS3ST1, HSPA1A, HSPA8, HSPB8, HSPE1, HSPH1, ICMT, ID3, IKBKE, IMPA2, IRF4, JPT1, KCTD12, LAMC1, LIG1, LMNB1, LMNB2,
LRP8, MAD2L1, MAPT, MARCKSL1, MCM10, MCM2, MCM3, MCM4, MCM5, MCM6, MEX3D, MLLT11, MRTO4, MSH6, MTCL1, MTERF3, MTHFD1, MYBL2, MYBPC1, MYCBP, NAAA, NAMPT, NCAPD3, NME1, NOLC1,
NOP16, NPM3, NREP, NUP210, OAT, ODC1, PAICS, PARP1, PBK, PCNA, PFN2, PGAM1, PGC, PHB1, PKIA, PLBD1, PMPCA, POLE2, POLR1G, POLR3G, POLR3K, PPIF, PRDX1, PRKAR2B, PRR7,
PSME3, PTDSS1, PUS7, PXMP2, RBP1, RFC5, RGS2, RIOX1, RRM2, RRS1, RUVBL1, SAC3D1, SACS, SAMD4A, SCARB1, SEPTIN11, SFN, SFPQ, SLC19A1, SLC25A15, SLC35F2, SLC5A6, SNRNP25, SNRPD1, SNX10,
SORD, SRM, SRSF7, STMN1, TESC, TFRC, TGM2, TLCD3A, TM4SF1, TMEM14A, TRIP13, TSEN2, TSPAN8, TUBB, TUBB2A, TUBB2B, TUBB4B, TUBG1, TYMS, UCHL1, UMPS, UNG, USP14, VCAN, WWTR1,
ZMYM2

Gene list: BRD-K46531780_Methyl benzethonium chloride_PC3_24.0_h_10.0_um
